# SLC22A18AS

Organism: Homo sapiens
Source: Enrichr library LINCS L1000 CRISPR KO Consensus Sigs
Set type: genes differentially expressed after knockdown, knockout, mutation or overexpression of the named gene
Resource: https://maayanlab.cloud/sigcom-lincs/#/Download

Up-regulated or higher (248):
ABCC4, ACAT2, ACOT7, AGA, AHNAK2, AKR7A2, AKR7A3, ALDOC, ANO10, ANPEP, ANXA6, APLP1, APOBEC3B, APPL1, ARHGEF12, ASF1B, ASH2L, AURKB, B4GAT1, BCHE, BIRC5, BMX, BNC2, C9, CAD,
CALCA, CAND2, CBR3, CBS, CCN4, CCNB2, CCNF, CD300A, CD320, CDC20, CDC7, CDCA4, CDKN3, CHEK2, CHL1, CLCA1, COL1A2, COL3A1, COL6A1, COLEC12, CPS1, DCHS1, DCPS, DCXR, DDHD2,
DDIT4, DDX3Y, DEFA5, DFFA, DHRS11, DLGAP5, DNMT3A, DOK5, DPAGT1, DPYD, DTYMK, DZIP1, ECI2, EDNRB, EEF1A2, EIF1AY, EIF4EBP1, ELOVL6, ELP5, ENO2, EPHB2, FABP1, FABP6, FADS1, FADS2,
FANCG, FCGBP, FCGR3B, FCGRT, FKBP1B, FOXM1, FXYD6, FZD10, G6PC3, GAS2, GINS1, GLOD4, GPR183, GRAMD1C, GSTA4, GSTT1, HADH, HEPH, HERC5, HMBS, HMG20B, HMGB3, HMMR, HOXB7, HPF1,
HPGD, HSD11B1, HYOU1, IFITM2, IFRD2, IFT27, IGFBP2, IL15, IMPA2, IMPDH2, IQGAP2, JADE2, KCNE4, KCNN2, KDM5D, KIAA0232, KIF15, KIF4A, KRT1, KRT20, L1TD1, LACTB2, LAGE3, LEPR, LIG1,
LMNB1, LSM4, MAGEA12, MAGEA3, MAGEA6, MCM2, MCM5, MDK, MLANA, MME, MMP12, MMP2, MMP3, MMRN1, MRPS16, MUC2, NCAPD3, NDN, NEFH, NEIL3, NES, NNMT, NRIP3, NSG1, NTS,
OIP5, OLFM1, PAFAH1B3, PBX1, PCGF2, PCK1, PCK2, PDLIM5, PIMREG, PIR, PLAC8, PLAT, PLEK, PLGRKT, PLP1, PMEL, PMVK, POGLUT2, POLE2, PRAME, PRKCA, PRKD1, PRKDC, PROS1, PRPF4,
PSAT1, PSRC1, PUF60, PXMP2, QKI, REG1B, REG3A, RHOF, RNASE6, RNASEH2A, RPA3, RPS4Y1, RPS5, RPS6KA2, RUVBL1, S100B, SACS, SAMSN1, SCG5, SEMA4C, SERPINB6, SETMAR, SH2B3, SI, SLC16A5,
SLC22A4, SLC25A11, SLC26A3, SLC30A9, SLC37A4, SLC4A4, SLC6A8, SLC7A11, SMARCD3, SMCO4, SNCA, SNX17, SPC25, SPON2, SRGN, SST, STEAP1, STOML2, STON1, SUB1, SULT1B1, SYNGR3, TBC1D16, TCIM, TEAD4,
TFF1, TFF3, THYN1, TMEM106C, TMEM14A, TMPRSS3, TMSB15A, TNNT1, TPM2, TPX2, TRAPPC4, TRIM36, TST, TWIST1, TYRP1, UGT2B17, UQCRC1, USP9Y, VCAM1, VPS72, XK, XPO7, ZNF226

Down-regulated or lower (241):
UPK1B, HSPA1A, RRAGC, CRYAB, PPL, NDRG2, IGFBP5, GALNT3, TNFRSF12A, GSN, JAG1, CP, CYP1B1, OAT, GEM, ACSL1, SWAP70, CXCL14, PLK2, SPATS2L, ZNF277, CADM1, PXDC1, SMURF2, PTK2,
RND3, PPA1, SPRR1B, KRT14, METAP2, ENC1, CES1, ADM, SLC6A14, IFI44L, EDN1, CLEC2B, KRT7, NCK1, AKAP1, AQP3, MGP, ZDHHC6, PTHLH, ITGB6, PDGFC, PLAAT3, TPSB2, IL6, PRR4,
TIMP3, CXCL1, KRT5, S100A9, SH3YL1, RTN4, LCN2, CEACAM1, AZGP1, TSC22D2, CALD1, MAP7, PLIN2, ITGA6, FN1, PAM, TF, INHBA, ZNF281, TGFA, HDAC9, OSBPL10, PTK2B, ESRP2, LGALS3,
FNDC3B, HMBOX1, PHACTR2, TJP2, IKBKE, MMP7, AMOTL2, ADD3, ADIRF, SFRP1, CXADR, DLC1, OFD1, KRT81, CLEC3B, CLDN4, HSPB8, IPO7, BPI, STK26, SERPINA1, CLCA2, VAMP8, CDKN1A, CDS1,
SFRP4, CCN1, ANXA1, SOX4, AKR1C2, ARMCX3, NFATC3, TPD52L1, IGHMBP2, KRT17, C3, STK38, SERPINB5, MBD2, BTG2, TFPI2, GPR87, ZDHHC11, CASP10, IFI27, EMP1, ARHGEF3, GADD45B, TM9SF3, NPTN,
GABRP, SEC62, GADD45A, SMPDL3A, MET, PRG2, CD55, SERINC1, CCNG2, CCN2, CD58, KRT19, ELF5, CLDN1, PMAIP1, KRT15, S100A2, AKR1C1, ORM1, DUSP1, GAPDH, MYOF, IPO13, SOX9, TCN1,
AKR1C3, TMED5, DUSP10, KLHL24, CHPT1, CEACAM6, SLPI, CRK, MYO1B, DSP, S100A10, IL6ST, BAZ2B, CD79B, EPCAM, DKK1, SAT1, S100A8, ADH1B, TM4SF1, PPP1R15A, INAVA, LPAR6, RGCC, MVP,
ARHGAP29, CITED2, EIF2AK3, WEE1, SCPEP1, MMP14, PLAAT4, ABLIM1, PRNP, SIRPA, SERPINB2, ANXA4, RNF128, ADCY9, CRISP3, KRT6B, COL15A1, SCGB2A2, TACSTD2, SERPINA5, CYP1A1, ZBTB35, GPRC5A, PALLD, APOD,
TPSAB1, KANK1, KLF4, TRIM22, RBP4, RBPMS, MX1, EPS8, CSTA, HTRA1, SORBS2, TGFBR2, ABAT, TRIM29, HK2, LTF, P2RX5, SERPINB7, CHKA, DIPK1A, LYN, KRT23, TSPAN1, CFB, ALDH1A3,
ZNF91, PEG10, TNFSF10, TGFBI, SGK1, PERP, DLX5, GNAS, POLG2, ADAM10, DNAJA3, KRT6A, DGKA, SCGB1D2, TENT5A, EPAS1
